CPC006 A375 6H-r406-10.0
Homo sapiens, Enrichr library LINCS L1000 Chem Pert

Set type: genes differentially expressed after treatment with a drug or compound
Resource: https://clue.io/

Up-regulated or higher (7):
GNB1, RAB11B, NTRK2, FFAR2, IGF1R, ARID4B, PLEKHH3

Down-regulated or lower (23):
- LINC01565 (long independently transcribed non-coding RNA 1565)
- ZNF10 (zinc finger protein 10)
- SMNDC1 (survival motor neuron domain containing 1)
- SH3BP5 (SH3 domain binding protein 5)
- POP4 (POP4 ribonuclease P/MRP subunit)
- HLA-DMA (major histocompatibility complex, class II, DM alpha)
- LPGAT1 (lysophosphatidylglycerol acyltransferase 1)
- C2 (complement C2)
- CHMP1B (charged multivesicular body protein 1B)
- HOMER2 (homer scaffold protein 2)
- HSPH1 (heat shock protein family H (Hsp110) member 1)
- ANXA11 (annexin A11)
- RUVBL1 (RuvB like AAA ATPase 1)
- CTBP2 (C-terminal binding protein 2)
- EZH2 (enhancer of zeste 2 polycomb repressive complex 2 subunit)
- CCR9 (C-C motif chemokine receptor 9)
- ARRB2 (arrestin beta 2)
- TCERG1 (transcription elongation regulator 1)
- C11orf71 (chromosome 11 open reading frame 71)
- ARHGAP25 (Rho GTPase activating protein 25)
- BCR (BCR activator of RhoGEF and GTPase)
- PIGB (phosphatidylinositol glycan anchor biosynthesis class B)
- RENBP (renin binding protein)
